# BRD-A20697603_T8902_HCC515_6.0_h_10.0_um

Organism: Homo sapiens
Source: Harmonizome dataset LINCS L1000 CMAP Signatures of Differentially Expressed Genes for Small Molecules
Set type: small molecule perturbation
Association: gene-small molecule associations by differential expression of gene following small molecule perturbation
Measurement: gene expression by L1000 assay

Increased expression (56):
- MAN1A1 (mannosidase alpha class 1A member 1)
- JMJD6 (jumonji domain containing 6, arginine demethylase and lysine hydroxylase)
- TMT1A (thiol methyltransferase 1A)
- BAG3 (BAG cochaperone 3)
- PLPP3 (phospholipid phosphatase 3)
- HERPUD1 (homocysteine inducible ER protein with ubiquitin like domain 1)
- EPAS1 (endothelial PAS domain protein 1)
- RYBP (RING1 and YY1 binding protein)
- HSP90AA1 (heat shock protein 90 alpha family class A member 1)
- LTF (lactotransferrin)
- TENT5A (terminal nucleotidyltransferase 5A)
- 1060P11.3
- GSTA1 (glutathione S-transferase alpha 1)
- MLLT11 (MLLT11 transcription factor 7 cofactor)
- CHI3L1 (chitinase 3 like 1)
- MAOB (monoamine oxidase B)
- HMOX1 (heme oxygenase 1)
- HSPA5 (heat shock protein family A (Hsp70) member 5)
- SAT1 (spermidine/spermine N1-acetyltransferase 1)
- NPL (N-acetylneuraminate pyruvate lyase)
- HSPA1A (heat shock protein family A (Hsp70) member 1A)
- CLU (clusterin)
- POU2AF1 (POU class 2 homeobox associating factor 1)
- MYH11 (myosin heavy chain 11)
- IGHM (immunoglobulin heavy constant mu)
- TUBB2A (tubulin beta 2A class IIa)
- CD40 (CD40 molecule)
- DNAJA1 (DnaJ heat shock protein family (Hsp40) member A1)
- GPNMB (glycoprotein nmb)
- MSMO1 (methylsterol monooxygenase 1)
- CSRP1 (cysteine and glycine rich protein 1)
- TCTA (T cell leukemia translocation altered)
- SPARCL1 (SPARC like 1)
- EGFR (epidermal growth factor receptor)
- NRIP1 (nuclear receptor interacting protein 1)
- A2M (alpha-2-macroglobulin)
- IGFBP2 (insulin like growth factor binding protein 2)
- CHORDC1 (cysteine and histidine rich domain containing 1)
- HSPA8 (heat shock protein family A (Hsp70) member 8)
- HLA-DQA1 (major histocompatibility complex, class II, DQ alpha 1)
- ACTG2 (actin gamma 2, smooth muscle)
- GSN (gelsolin)
- IDI1 (isopentenyl-diphosphate delta isomerase 1)
- DEFA4 (defensin alpha 4)
- DNAJB1 (DnaJ heat shock protein family (Hsp40) member B1)
- S100P (S100 calcium binding protein P)
- TIMP3 (TIMP metallopeptidase inhibitor 3)
- HSPH1 (heat shock protein family H (Hsp110) member 1)
- AQP3 (aquaporin 3 (Gill blood group))
- SC5D (sterol-C5-desaturase)
- IGKV1-5 (immunoglobulin kappa variable 1-5)
- GUSBP11 (GUSB pseudogene 11)
- IGLV2-23 (immunoglobulin lambda variable 2-23)
- CA2 (carbonic anhydrase 2)
- SELENOP (selenoprotein P)
- HSPA6 (heat shock protein family A (Hsp70) member 6)

Decreased expression (24):
ABLIM1, AHNAK2, BHLHE40, CDH11, DDB2, FGFR3, FLG, GATM, GSTM3, IL1RAP, KRCC1, KRT7, NLRP2, PLAGL1, PLS1, POLR2L, RBP1, SLC25A24, SLC4A4, TFPI2, TPSAB1, TPSB2, TSPAN4, VCAN
